Gene set: FLT1 knockdown 96h HT29
Species: Homo sapiens
Database: Enrichr library L1000 Kinase and GPCR Perturbations
Set type: genes differentially expressed after knockdown, knockout, mutation or overexpression of the named gene
Resource: https://clue.io/

Up-regulated or higher (300):
ABCB8, ACR, ADAMTSL4, ADCY1, ADCY10, ADRB2, AGRP, ANGEL1, ANKRD26, ARHGEF15, ASIC3, ATG10, ATRAID, AVP, BIN3-IT1, BMP1, BNIP1, BTG4, C10orf95, C5AR2, CAPN10, CASK, CCDC134, CCDC70, CCIN,
CCT8L2, CD160, CD4, CD53, CDK20, CDKL5, CENPE, CFAP410, CFAP70, CHRNA6, CHRNB3, CNNM2, COPE, COPS8, CRB1, CTAGE11P, CYLC1, CYLC2, CYLD, CYP2C19, DAB1, DARS2, DCAF13, DCHS2, DDR1-DT,
DENND2D, DGKQ, DIO3, DKFZP434A062, DLGAP2, DOC2B, DOCK10, DOCK6, DSCR4, DTX2P1-UPK3BP1-PMS2P11, DYRK1B, DYRK3, E2F2, E2F4, E4F1, EAPP, EDEM1, EEF1A1, EFNB1, ELAC1, EPHX3, ERICH1, EXOG, FAM86C1P, FASLG,
FBXL18, FER1L4, FLJ11292, FN3K, FRMD8, GABRA4, GAPDHS, GDAP2, GDPD2, GJA9, GLP1R, GP6, GPATCH4, GPR75, GRM6, GTPBP10, GUCY1A2, H3C12, HACL2, HBS1L, HLA-DOA, HNF1A, HR, HS6ST1, HTR4,
IFNA10, IL17A, IL17RC, IL21, INO80D, INSL6, IRF4, ISCU, KCNIP2, KCNJ14, KCTD17, KHDC4, KHNYN, KIAA1654, KLF15, KLF17P1, KLHL35, KRT32, KRT33B, KRT84, KSR1, LAMB4, LARGE1, LCT, LGALS4,
LLPH, LOC100130331, LOC100287483, LOC100294145, LOC100507284, LOC145678, LOC257152, LOC647070, LOC729164, LRRN2, MAGEB3, MAGEC2, MASP1, MATN1, MCF2, MCOLN3, MEGF8, MICALL1, MKRN3, MOGAT2, MRPS12, MT4, MTNR1B, MTRF1L, MVD,
NASP, NCLN, NEUROD4, NEUROG3, NFRKB, NHERF4, NHP2, NMUR1, NOP16, NOS2, NOX3, NPFFR1, NR6A1, NRDE2, NUDT7, OCA2, ODAD2, OPRL1, OR7C2, OR7E24, OVOL1, OXCT1, PAK4, PAPPA2, PARP16,
PARP4, PAX1, PDE1C, PGK2, PIK3R4, PIWIL2, PKD2L2, PLA2G2F, PLEC, PLEKHG6, PLPBP, PLSCR2, PMFBP1, POLL, POLR1E, PPARA, PPIA, PPME1, PRDM11, PRKAR1B, PRR34, PTGER3, PTGIR, PVT1, QPCTL,
RASA3, RBFA, RDH8, RNF41, RPGRIP1, RPL17, RPL23AP53, RPL32, RPL35A, RPL39, RPL7, RPL7A, RPL9, RPLP1, RPS10, RPS12, RPS16, RPS18, RPS19, RPS2, RPS20, RPS23, RPS3A, RPS4X, RSPH6A,
RTEL1, RUSF1, S100A12, S100A5, SDC1, SEMA6D, SENP3, SERPINB13, SETDB1, SH2D3C, SHH, SIRT5, SIX1, SLC19A4P, SLC22A14, SLC26A2, SLC38A3, SLC5A7, SLC7A4, SLC9A5, SLITRK2, SMARCD2, SOX1, SOX30, SPACA1,
SPN, SPP1, SRPK2, SRSF8, SSX7, ST20, ST3GAL5, SYT12, TAPT1, TAS2R1, TBC1D29P, TBC1D2B, TBX1, TBX2, TCF12, TEX41, TIAM1, TMCO6, TMEM115, TMEM259, TMEM8B, TMPRSS15, TNFRSF13B, TNKS, TNR,
TOMM70, TP53AIP1, TPT1, TRAPPC3, TRMU, TRPC3, TTLL5, TULP1, TXN2, ULK4, UPK2, URB1, VN1R1, WDR59, WRNIP1, XRCC6, XYLB, ZCWPW1, ZIM2, ZNF343, ZNF35, ZNF446, ZNF507, ZNF706, ZNF76

Down-regulated or lower (300):
LRIT1, TRAIP, AGAP2, TBX5, CACNG2, PARD6B, AMH, UBQLN4, PKN1, UCP3, PGAP4, SLC34A1, RNF8, PHTF1, HECTD4, MRPS7, RAB3B, TUBGCP3, GABRG3, ACVR1B, ZBTB7C, SLC4A7, DNAJC16, GLYAT, STK38,
RAB3GAP2, CCDC33, EVI5, BICRA, LONRF3, TRAPPC14, ASMT, ZBTB7A, ETNK2, GP5, RIBC2, SOCS7, AURKA, ST8SIA2, DTNB, PHACTR4, B3GALT1, TAOK2, CACNB1, KCTD2, SMARCA1, CRHR1, ATP1A3, ATOSB, RASSF7,
NPY2R, EDA, TMEM209, DDAH1, IFI44, NPHP4, AAK1, GRM1, SMPD1, ZNF3, GADD45GIP1, PTPRS, TSPAN7, TRIP4, TRIM3, CPLANE1, HOXD13, SLC5A12, SUMO4, FLOT1, CPSF6, LMO7, ARSD, OTUD7B, DUX4L8,
SNX4, RUNX2, EZH1, GFM1, DOC2A, RAB2A, KATNA1, PARVA, RRN3P1, MDM2, LEMD3, MTCL2, MARK2, MTSS2, SUPT20H, TCFL5, BRAP, CAMKK2, KIAA1661, TPT1P8, PDX1, ZNF549, RBM34, KRT36, AGR2,
LIPC, PLCD1, CCNJ, AP4E1, HSD17B11, EIF3F, UBE2D2, SUMO1, CYB561, HERC4, DHRS7, ANXA2, NUP85, MAT2A, GABRA6, VPS39, OR7A17, ARMCX5, APAF1, PHF2, OR11A1, PIN4, HOXA1, CABP1, KCNJ12,
EDDM3A, BSN, NAGLU, PTPRJ, TBCE, MORC1, MAPK8IP2, SIX5, PURG, STK4, LOC157627, PRKRIP1, MACF1, ABCA11P, DLGAP1, ZNF821, PRKAA2, H2BC3, CDC14A, RITA1, CLCN1, EPS15L1, ARR3, MGAT5, CFAP43,
SNRNP35, NR2F6, ADGB, TACSTD2, PCMT1, GRIK3, ASIC2, MAFK, BIRC7, S100A6, SLC37A1, H4C6, NRXN2, TBC1D30, FCAR, TUT1, KLHL29, MIA2, TNNI3K, C13ORF41, GNAS, GPR45, ARMCX4, MIOS, CUL5,
OSGIN2, VSIG10, SQSTM1, RRAGA, SBNO1, MMP24, PTPN1, GCNT2, LAP3, POU3F4, OPN1SW, IFT54, CLCN4, RERE, SP100, WNT16, KCND3, CCDC30, SLC38A12, H3C1, HSPA8, AMOT, STXBP2, LOC100507630, KIF3C,
COX7C, BLVRA, SLC17A1, KLF3-AS1, DOCK5, EP400, NT5C, TNPO2, DUS4L, TNFSF12, OR2B6, C2CD2L, RPL19, ZBTB3, CA5B, SRRM2, SUMO2, FOXD3, ZNF613, PPP1R3A, WAPL, OR5I1, PRDM4, ZNF484, RGS7,
GNPDA1, H3-4, LATS1, PAPOLG, NEUROD6, CCDC40, CEP41, OR2J2, SLC22A6, MYH6, H2BC15, SSH1, BRSK2, SLC26A1, IFNA2, TRMT44, TXNDC9, ITGAE, APBB1, SOX14, SYT5, TCEAL1, AP2A2, NRF1, SGSM2,
MYOF, MAPK9, MATCAP2, DDX10, PCGF2, SMR3A, CDKN2D, SBSPON, NKAPD1, WASHC5, GPR135, KDM3B, KRTAP1-3, NMNAT2, TBC1D8, STX2, CSRP1, RASGRF1, RPL27, CAMSAP1, ADCYAP1R1, LSR, IL19, SEC31B, ING2,
PWP1, OR3A2, CUBN, NUSAP1, SLC67A2, ZNF143, PSORS1C1, APC2, SH3BP2, SLC22A2, H2BC17, PLSCR3, SPAM1, KLHL36, GPC1, RPP38, GRM8, DPF3, CDH9, SLC22A17, ZNF223, RAB3D, STEEP1, DPY19L1P1, LINC03124
